Smarcb1 Super-Enhancers Govern Hesc GSE128351 2
Homo sapiens, Enrichr library RNAseq Automatic GEO Signatures Human

Study: GSE128351
Set type: genes differentially expressed between conditions of a GEO RNA-seq study

Up-regulated or higher (250):
ABCF2, ACBD6, ACTA1, ACTB, ACTR3, ADRM1, ALKBH3, ALYREF, ANK2, ANXA1, ARHGAP18, ARHGEF18, ARMC6, ATP6V1C1, ATP6V1G1, AZIN1, C6orf132, CADPS, CADPS2, CALN1, CARMIL1, CASKIN2, CASP3, CAV1, CBR1,
CDCA7L, CGAS, CHMP1A, CLC, CTDP1, CTNNA1, CTSF, CUL1, CYLD, DAPK1, DBNL, DCTPP1, DDX3X, DDX49, DHX37, DIDO1, DNAJC5, DNM3, DNMT3A, DNMT3B, DPH2, DPP9, DPYSL2, DYNLL1, EBNA1BP2,
EFR3A, EHMT1, EIF4E2, ELOF1, EMC10, ETS2, EXOC2, EZR, FAM32A, FARSA, FEN1, FERMT1, FGF2, FHL1, FNBP1L, FOXO1, FOXO4, FTSJ3, G3BP2, GCNT4, GDAP1, GINS2, GPR176, GRWD1, GTF2F1,
GTF2I, GTF3C6, H1-5, H2AC12, H2AC13, H2AC14, H2AC21, H2AC4, H2BC11, H2BC17, H2BC7, H2BC8, H3C10, H3C12, H3C7, H4C1, H4C13, H4C16, H4C2, H4C3, HGH1, HMOX2, HS3ST5, HUNK, IMP4,
ING1, IPO4, JADE1, JADE2, JARID2, JPT1, KBTBD4, KDM2B, KDM6A, KEAP1, L1TD1, LCP1, LIMA1, LMNB1, LSG1, MAIP1, MAP4K4, MARCKSL1, MB21D2, MCM2, MCM5, MCM6, MED22, MORF4L1, MRPL49,
MT1E, MT1F, MT1G, MT1H, MT1X, MT2A, MTMR9, MYBL2, MYH10, MYO1E, NCDN, NCOA5, NIP7, NOL9, NOP14, NPPB, NXN, PARD3, PCBP1, PCDHA1, PCDHB17P, PDCD2, PDE4B, PDLIM1, PES1,
PFAS, PFN1, PIP4K2A, PKIB, PKP2, PMM2, POLE4, POLR1G, POLR3H, POP1, POTEF, PPP2R1B, PRDM14, PRIM2, PRKACB, PRKAR1B, PRMT6, PSMB5, PSMC3, PSMD2, PTBP2, PWP1, PYGB, QNG1, RAB15,
RAB34, RAB8A, RASGRF2, RBM10, RBM14, RBM3, RBM47, RBPJ, RCC2, RCOR2, RFLNB, RIC8A, RIGI, RIMS2, RIOX1, RIPK1, RP11-366M4.11, RPA2, RRP12, RRP7A, RTL1, RTL6, RYR2, SCFD2, SEPHS1,
SFPQ, SHQ1, SKP2, SLC25A13, SLF1, SMG5, SNTB1, SORBS2, SPATS2L, SRSF1, STK38L, STMN3, SUPT4H1, SYNJ2, TAGLN, TEAD2, TIMCC, TLE1, TMSB4Y, TOB2, TP53I3, TPM2, TRIM24, TRIM39, TSLIG3A,
TSN, TSPYL5, TTC39C, UBBP4, UBE2G1, UBTF, UCK2, UHRF1, USP9X, UTP14A, UTRN, VCL, VPS18, VRTN, WDR1, WDR46, XPO7, ZFP36L2, ZIK1, ZMAT2, ZNF229, ZNF48, ZNF649, ZNF689, ZNF736

Down-regulated or lower (250):
ABCB4, ABCG2, AC104131.1, ACSL4, ACVR1B, ADAM22, ADAM23, ADAMTS9, ADGRL4, AKAP9, ALDH1A3, ALG10, ALG10B, ALG6, ANTXR2, APH1B, APOC1, ARHGEF25, ATL2, ATP12A, ATP8B3, BLTP1, BMP1, BST2, BTN3A3,
C5orf63, C9orf72, CACNA2D2, CAPRIN2, CCBE1, CCDC162P, CD4, CD79B, CDH3, CEP290, CEPT1, CFHR3, CHRM3, CLDN11, CLDN19, CLGN, CLMN, CNTNAP1, CPS1, CRABP2, CRYAB, CTB-52I2.4, CTCFL, CXCL11, CXXC4,
DEPDC4, DGKH, DNHD1, DPY19L1, DRAM2, DSC3, DSP, DUSP13B, ECEL1, EDA2R, EDNRB, ELK4, EMILIN3, ENTPD5, EPHA7, EPHA8, EPHB3, ERMP1, FAM184A, FAM90A1, FAT1, FGFR3, FRG1HP, FZD3, GALNT6,
GBX2, GCH1, GGT1, GNAL, GOLGB1, GXYLT1, GXYLT1P4, H1-0, HCLS1, ICAM1, IGSF3, IL1RAP, IL21R, INHBE, INSIG1, ITGA3, ITGA5, JAG1, KCNK1, KIAA1549L, KIT, KITLG, KYAT1, LAMB1, LAMP2,
LANCL1, LOXHD1, LOXL2, LPAR3, LRIG2, LY75, MAGEA4, MAN1A1, MAPK10, MAPK12, MBTPS2, MEIOC, MEX3A, MICB, MIR9-1HG, MMP15, MMP17, MMP2, MMP9, MPP1, MRNIP, MT-ATP6, MT-CYB, MT-ND4, MTHFSD,
MYCL, NDNF, NELL2, NEMP1, NF1P8, NGFR, NID2, NIN, NPIPA3, NPIPA5, NPR2, NTN1, OGDHL, OLFML2A, OLFML2B, OLFML3, OR2H2, OSGEPL1, P2RY1, P3H3, PAN2, PAQR3, PCDH11X, PCDH18, PCDHAC2,
PCDHGA10, PCDHGC4, PCYOX1, PF4, PI15, PIGV, PIK3R1, PIKFYVE, PLA2G6, PLCB1, PLPP2, PLXND1, POGLUT3, POTEC, PPFIBP2, PPP1R12B, PRELP, PRKAA2, PRTG, PTGFRN, PTMS, PTPDC1, PYROXD2, REEP4, REG1A,
RHOBTB3, RNF149, SAMD8, SCN4B, SCRN3, SDK2, SEMA7A, SERPINB5, SESN3, SEZ6L2, SGPP1, SLC12A4, SLC19A3, SLC25A36, SLC25A37, SLC37A4, SLC38A4, SLC43A1, SLC4A7, SLC7A6, SLCO1A2, SLCO4C1, SLIT2, SMAD6, SNX25,
SORCS1, SPEN, SPOCK3, SRGAP2B, SRGAP2C, ST6GAL1, STARD8, STAT6, STC2, STEAP2, STX16, TCAF1, TENT5C, TGFBI, THAP2, THBS4, THNSL2, TLCD5, TMC6, TMEM123, TMEM144, TMEM181, TMEM192, TMEM245, TMEM59L,
TMEM68, TNFAIP2, TNFRSF10B, TNRC6C, TPBG, TRIML2, TSEN15, TSPAN18, TTLL6, UBA7, USP3, USP45, VEGFA, ZBTB41, ZC3H6, ZDHHC4, ZFC3H1, ZFYVE16, ZKSCAN1, ZNF160, ZNF43, ZNF518B, ZNF562, ZNF572, ZNF608
